Gene set: Diammonium Glycyrrhizinate_NCI-H23
Species: Homo sapiens
Database: Harmonizome dataset Tahoe Therapeutics Tahoe 100M Perturbation Atlas
Description: Diammonium Glycyrrhizinate perturbation in NCI-H23 cell line (Tahoe Therapeutics)
Set type: drug perturbation
Association: gene-drug perturbation associations by differential expression of gene following drug perturbation
Measurement: gene expression by RNA-seq

Increased expression (100):
TMSB10 RPS3 YBX3 AKAP12 MCL1 RPL23 RPL37 TPI1 RAD51B RPS12 ITPR2 RPL37A NAP1L1 RPL26 MDGA2 GAPDH VIM AEBP2 RPL11 PDE4D AGAP1 KCNMA1 RPS19 WNT2B SCD
INTS6 RPS27 PTMA AFF3 RPS4X DNAJA1 ATXN1 IFI6 PTPRN2 TPT1 EIF4G3 HNRNPA2B1 RPS17 RPL3 ZSWIM6 HERC4 IMMP2L RACK1 RPS8 ZCCHC7 MTHFD1L SHANK2 RPL12 THSD4 RPL27
RPL31 FTL TAS2R14 RERE RPS27A RPL9 HIVEP2 HLA-B HNRNPH1 RPS21 HOMER1 EXOC4 DENND1A SMAD3 RNF213 MT2A PRH1 PPP6R3 GBE1 RPL19 ANKS1B DDX5 GOLGB1 TBC1D22A HDAC4
RPL35A RPL18 RPL36 NEK10 NDRG1 RPL34 EGFR FOS EHBP1 PRKCE ACTG1 ZBTB20 RPL13A NPM1 ANO6 RPL17-C18orf32 MYL12B FNDC3B IGF1R MBD5 RPL35 PRELID2 RPS24 NACA RPLP1

Decreased expression (100):
- TXNRD1 (thioredoxin reductase 1)
- PABPC1 (poly(A) binding protein cytoplasmic 1)
- SLC2A3 (solute carrier family 2 member 3)
- RTN4 (reticulon 4)
- TFPI2 (tissue factor pathway inhibitor 2)
- CAPZA1 (capping actin protein of muscle Z-line subunit alpha 1)
- CDK17 (cyclin dependent kinase 17)
- KPNA4 (karyopherin subunit alpha 4)
- HSPD1 (heat shock protein family D (Hsp60) member 1)
- STAT3 (signal transducer and activator of transcription 3)
- CRIM1 (cysteine rich transmembrane BMP regulator 1)
- KPNB1 (karyopherin subunit beta 1)
- CDCP1 (CUB domain containing protein 1)
- LATS2 (large tumor suppressor kinase 2)
- TOP2A (DNA topoisomerase II alpha)
- TBK1 (TANK binding kinase 1)
- PRKDC (protein kinase, DNA-activated, catalytic subunit)
- HSP90AB1 (heat shock protein 90 alpha family class B member 1)
- RUSC2 (RUN and SH3 domain containing 2)
- CENPF (centromere protein F)
- ERRFI1 (ERBB receptor feedback inhibitor 1)
- XPO1 (exportin 1)
- OGA (O-GlcNAcase)
- KTN1 (kinectin 1)
- PHIP (PHIP subunit of CUL4-Ring ligase complex)
- EML4 (EMAP like 4)
- SRGAP1 (SLIT-ROBO Rho GTPase activating protein 1)
- ITGA2 (integrin subunit alpha 2)
- NCAPD2 (non-SMC condensin I complex subunit D2)
- TMEM165 (transmembrane protein 165)
- TPM4 (tropomyosin 4)
- SYNE2 (spectrin repeat containing nuclear envelope protein 2)
- KDM3A (lysine demethylase 3A)
- TAX1BP1 (Tax1 binding protein 1)
- ADAM9 (ADAM metallopeptidase domain 9)
- MMP12 (matrix metallopeptidase 12)
- DIAPH3 (diaphanous related formin 3)
- IPO7 (importin 7)
- DCBLD2 (discoidin, CUB and LCCL domain containing 2)
- VDAC1 (voltage dependent anion channel 1)
- ACTR3 (actin related protein 3)
- PHLDB2 (pleckstrin homology like domain family B member 2)
- PPP2R5E (protein phosphatase 2 regulatory subunit B'epsilon)
- LIMA1 (LIM domain and actin binding 1)
- TMEM41B (transmembrane protein 41B)
- MATR3 (matrin 3)
- PLS3 (plastin 3)
- PTPN12 (protein tyrosine phosphatase non-receptor type 12)
- PDIA3 (protein disulfide isomerase family A member 3)
- SMURF2 (SMAD specific E3 ubiquitin protein ligase 2)
- SMC4 (structural maintenance of chromosomes 4)
- IMMT (inner membrane mitochondrial protein)
- ANXA5 (annexin A5)
- SCAF11 (SR-related CTD associated factor 11)
- ZNF292 (zinc finger protein 292)
- ANP32E (acidic nuclear phosphoprotein 32 family member E)
- HSP90B1 (heat shock protein 90 beta family member 1)
- CCNL1 (cyclin L1)
- BUB1 (BUB1 mitotic checkpoint serine/threonine kinase)
- IL6ST (interleukin 6 cytokine family signal transducer)
- LUZP1 (leucine zipper protein 1)
- RECQL (RecQ like helicase)
- STAT1 (signal transducer and activator of transcription 1)
- AKIRIN1 (akirin 1)
- SINHCAF (SIN3-HDAC complex associated factor)
- POTEF (POTE ankyrin domain family member F)
- SPRED2 (sprouty related EVH1 domain containing 2)
- PPP3CA (protein phosphatase 3 catalytic subunit alpha)
- YES1 (YES proto-oncogene 1, Src family tyrosine kinase)
- TWF1 (twinfilin actin binding protein 1)
- ADAM17 (ADAM metallopeptidase domain 17)
- NAMPT (nicotinamide phosphoribosyltransferase)
- MKI67 (marker of proliferation Ki-67)
- SRPK2 (SRSF protein kinase 2)
- RASSF8 (Ras association domain family member 8)
- KLF7 (KLF transcription factor 7)
- AVL9 (AVL9 cell migration associated)
- CTTNBP2NL (CTTNBP2 N-terminal like)
- ANLN (anillin, actin binding protein)
- NOP58 (NOP58 ribonucleoprotein)
- CAVIN1 (caveolae associated protein 1)
- UBA6 (ubiquitin like modifier activating enzyme 6)
- KIF5B (kinesin family member 5B)
- ZFR (zinc finger RNA binding protein)
- TUBA1B (tubulin alpha 1b)
- GORASP2 (golgi reassembly stacking protein 2)
- TMEM245 (transmembrane protein 245)
- PAWR (pro-apoptotic WT1 regulator)
- PIP5K1A (phosphatidylinositol-4-phosphate 5-kinase type 1 alpha)
- ITGB1 (integrin subunit beta 1)
- U2SURP (U2 snRNP associated SURP domain containing)
- SEMA3C (semaphorin 3C)
- ARHGEF12 (Rho guanine nucleotide exchange factor 12)
- NUP58 (nucleoporin 58)
- SRPK1 (SRSF protein kinase 1)
- PALS1 (protein associated with LIN7 1, MAGUK p55 family member)
- SLMAP (sarcolemma associated protein)
- EIF4B (eukaryotic translation initiation factor 4B)
- TAOK1 (TAO kinase 1)
- WBP11 (WW domain binding protein 11)
